Organism: Homo sapiens
Source: Enrichr library LINCS L1000 Chem Pert
Set type: genes differentially expressed after treatment with a drug or compound
Resource: https://clue.io/

Up-regulated or higher (106):
- DEFB1 (defensin beta 1)
- SPON2 (spondin 2)
- SERPINB3 (serpin family B member 3)
- MVP (major vault protein)
- S100P (S100 calcium binding protein P)
- TAPBP (TAP binding protein)
- PLCB1 (phospholipase C beta 1)
- FGL1 (fibrinogen like 1)
- SIDT2 (SID1 transmembrane family member 2)
- HGD (homogentisate 1,2-dioxygenase)
- TOX3 (TOX high mobility group box family member 3)
- APOD (apolipoprotein D)
- PEG3 (paternally expressed 3)
- ZNF91 (zinc finger protein 91)
- TSPAN8 (tetraspanin 8)
- SAT1 (spermidine/spermine N1-acetyltransferase 1)
- ME1 (malic enzyme 1)
- CEBPD (CCAAT enhancer binding protein delta)
- CPS1 (carbamoyl-phosphate synthase 1)
- RGL2 (ral guanine nucleotide dissociation stimulator like 2)
- IFITM3 (interferon induced transmembrane protein 3)
- SERPINA1 (serpin family A member 1)
- EFNA1 (ephrin A1)
- CPD (carboxypeptidase D)
- TUG1 (taurine up-regulated 1)
- C3 (complement C3)
- TXNIP (thioredoxin interacting protein)
- ORAI3 (ORAI calcium release-activated calcium modulator 3)
- FOXO4 (forkhead box O4)
- TSPAN1 (tetraspanin 1)
- TTC39A (tetratricopeptide repeat domain 39A)
- CES1 (carboxylesterase 1)
- BTG1 (BTG anti-proliferation factor 1)
- CYP4B1 (cytochrome P450 family 4 subfamily B member 1)
- XBP1 (X-box binding protein 1)
- PERP (p53 apoptosis effector related to PMP22)
- TACSTD2 (tumor associated calcium signal transducer 2)
- CP (ceruloplasmin)
- TCIM (transcriptional and immune response regulator)
- SERPINF1 (serpin family F member 1)
- QPCT (glutaminyl-peptide cyclotransferase)
- NUPR1 (nuclear protein 1, transcriptional regulator)
- ERMP1 (endoplasmic reticulum metallopeptidase 1)
- AGR2 (anterior gradient 2, protein disulphide isomerase family member)
- CCL18 (C-C motif chemokine ligand 18)
- MSMB (microseminoprotein beta)
- UGDH (UDP-glucose 6-dehydrogenase)
- MAOA (monoamine oxidase A)
- SELENOP (selenoprotein P)
- DAPK1 (death associated protein kinase 1)
- BCAS3 (BCAS3 microtubule associated cell migration factor)
- AKR1C2 (aldo-keto reductase family 1 member C2)
- PCP4 (Purkinje cell protein 4)
- CAMK2N1 (calcium/calmodulin dependent protein kinase II inhibitor 1)
- GPX2 (glutathione peroxidase 2)
- PDZK1IP1 (PDZK1 interacting protein 1)
- DNAJC12 (DnaJ heat shock protein family (Hsp40) member C12)
- QPRT (quinolinate phosphoribosyltransferase)
- RBM47 (RNA binding motif protein 47)
- CAPN1 (calpain 1)
- MAGED1 (MAGE family member D1)
- CD44 (CD44 molecule (IN blood group))
- KYNU (kynureninase)
- PAPSS2 (3'-phosphoadenosine 5'-phosphosulfate synthase 2)
- FTH1 (ferritin heavy chain 1)
- LCN2 (lipocalin 2)
- RAB13 (RAB13, member RAS oncogene family)
- AFF1 (ALF transcription elongation factor 1)
- FGG (fibrinogen gamma chain)
- SELENBP1 (selenium binding protein 1)
- EPHX1 (epoxide hydrolase 1)
- AKR1C3 (aldo-keto reductase family 1 member C3)
- HMOX1 (heme oxygenase 1)
- H2AC6 (H2A clustered histone 6)
- GALNT7 (polypeptide N-acetylgalactosaminyltransferase 7)
- NEAT1 (nuclear paraspeckle assembly transcript 1)
- GPNMB (glycoprotein nmb)
- TFF1 (trefoil factor 1)
- MME (membrane metalloendopeptidase)
- SCNN1A (sodium channel epithelial 1 subunit alpha)
- ATP9A (ATPase phospholipid transporting 9A)
- NOTCH1 (notch receptor 1)
- FPGS (folylpolyglutamate synthase)
- BCL6 (BCL6 transcription repressor)
- GSTM3 (glutathione S-transferase mu 3)
- MUC1 (mucin 1, cell surface associated)
- NEBL (nebulette)
- SCGB2A2 (secretoglobin family 2A member 2)
- FXYD3 (FXYD domain containing ion transport regulator 3)
- NTS (neurotensin)
- VDAC1 (voltage dependent anion channel 1)
- GRN (granulin precursor)
- MLPH (melanophilin)
- AKR1B10 (aldo-keto reductase family 1 member B10)
- SLPI (secretory leukocyte peptidase inhibitor)
- C5 (complement C5)
- FGA (fibrinogen alpha chain)
- MAGEA3 (MAGE family member A3)
- AKR1C1 (aldo-keto reductase family 1 member C1)
- PLXNB2 (plexin B2)
- DDX17 (DEAD-box helicase 17)
- IMPA2 (inositol monophosphatase 2)
- PPL (periplakin)
- FGB (fibrinogen beta chain)
- RARRES1 (retinoic acid receptor responder 1)
- BPIFA1 (BPI fold containing family A member 1)

Down-regulated or lower (71):
- ADI1 (acireductone dioxygenase 1)
- ANP32E (acidic nuclear phosphoprotein 32 family member E)
- AREG (amphiregulin)
- ARL4C (ARF like GTPase 4C)
- BCAT1 (branched chain amino acid transaminase 1)
- BIRC5 (baculoviral IAP repeat containing 5)
- BTG3 (BTG anti-proliferation factor 3)
- BUB1 (BUB1 mitotic checkpoint serine/threonine kinase)
- CCL2 (C-C motif chemokine ligand 2)
- CCNA2 (cyclin A2)
- CDC25A (cell division cycle 25A)
- CDCA4 (cell division cycle associated 4)
- CDH2 (cadherin 2)
- CDK1 (cyclin dependent kinase 1)
- CEP55 (centrosomal protein 55)
- CKS1B (CDC28 protein kinase regulatory subunit 1B)
- CNN3 (calponin 3)
- CTSZ (cathepsin Z)
- CXCL14 (C-X-C motif chemokine ligand 14)
- DBF4 (DBF4-CDC7 kinase regulatory subunit)
- DNAJC9 (DnaJ heat shock protein family (Hsp40) member C9)
- DTL (denticleless E3 ubiquitin protein ligase adapter)
- DUSP6 (dual specificity phosphatase 6)
- EFEMP1 (EGF-like fibulin extracellular matrix protein 1)
- EIF5 (eukaryotic translation initiation factor 5)
- EMP1 (epithelial membrane protein 1)
- EPHA2 (EPH receptor A2)
- EPHB2 (EPH receptor B2)
- EZH2 (enhancer of zeste 2 polycomb repressive complex 2 subunit)
- FABP5 (fatty acid binding protein 5)
- FGFR3 (fibroblast growth factor receptor 3)
- GINS1 (GINS complex subunit 1)
- GINS2 (GINS complex subunit 2)
- GLIPR1 (GLI pathogenesis related 1)
- HES1 (hes family bHLH transcription factor 1)
- IER3 (immediate early response 3)
- IGF2BP3 (insulin like growth factor 2 mRNA binding protein 3)
- JUN (Jun proto-oncogene, AP-1 transcription factor subunit)
- KIF11 (kinesin family member 11)
- KIF14 (kinesin family member 14)
- LEF1 (lymphoid enhancer binding factor 1)
- LOX (lysyl oxidase)
- MAD2L1 (mitotic arrest deficient 2 like 1)
- MCM10 (minichromosome maintenance 10 replication initiation factor)
- MDK (midkine)
- MELK (maternal embryonic leucine zipper kinase)
- MLLT11 (MLLT11 transcription factor 7 cofactor)
- MPZL2 (myelin protein zero like 2)
- MT1E (metallothionein 1E)
- MYBL1 (MYB proto-oncogene like 1)
- NEK2 (NIMA related kinase 2)
- PBK (PDZ binding kinase)
- PHLDA1 (pleckstrin homology like domain family A member 1)
- PHLDA2 (pleckstrin homology like domain family A member 2)
- PLAT (plasminogen activator, tissue type)
- PSPH (phosphoserine phosphatase)
- RAD51AP1 (RAD51 associated protein 1)
- RGCC (regulator of cell cycle)
- RRM2 (ribonucleotide reductase regulatory subunit M2)
- SGCB (sarcoglycan beta)
- SKP2 (S-phase kinase associated protein 2)
- SLC16A1 (solute carrier family 16 member 1)
- SLC37A4 (solute carrier family 37 member 4)
- SOX17 (SRY-box transcription factor 17)
- STK17A (serine/threonine kinase 17a)
- TFDP1 (transcription factor Dp-1)
- THBS1 (thrombospondin 1)
- TIAM1 (TIAM Rac1 associated GEF 1)
- TMPO (thymopoietin)
- UPP1 (uridine phosphorylase 1)
- WEE1 (WEE1 G2 checkpoint kinase)

Gene set: LJP005 HCC515 24H-dasatinib-1.11
